Organism: Homo sapiens
Source: Harmonizome dataset Tahoe Therapeutics Tahoe 100M Perturbation Atlas
Set type: drug perturbation
Association: gene-drug perturbation associations by differential expression of gene following drug perturbation
Measurement: gene expression by RNA-seq

Increased expression (100):
AKAP12, YBX3, ITPR2, HSP90AA1, PFN1, POTEF, TMSB10, MT2A, TPI1, PDE4D, EGR1, GRAMD1B, KLF6, RPS19, CDK17, ERRFI1, PSMA7, RPLP0, ATP11A, KRT18, VMP1, ZSWIM6, ERO1A, HMGA2, EIF5B,
RPS7, ATP5F1E, IFI6, RPS17, RPL18, WWOX, RPS3, DOCK5, GPX4, RPS21, RPS2, STC1, RPS12, FNDC3B, RPS4X, RIMS2, TPM2, HIVEP2, TFPI, PRELID2, CSDE1, SERBP1, RPS26, IGF2, ATRX,
PITPNC1, ITGA2, BNIP3L, MT1X, MDGA2, SHC1, YBX1, SUPT16H, HOMER1, RPL17-C18orf32, NR4A3, RPL27, MAGI2, SLC4A7, EIF4G3, RPL36, CHD4, PHC2, ZFP36L1, WWTR1, RPS14, ANKS1B, FOS, PA2G4, FTH1,
PHLDB2, BRD4, PHLDA1, PTMS, CRY1, TCIM, RPL35, ATP2B1, RPL35A, CCT3, KCNQ5, NSUN6, ID3, SF3B6, PTPN1, CITED2, NFKBIA, PUM1, CCL20, SVIL, WDR43, NR4A2, MYL12B, SON, CALD1

Decreased expression (100):
GAPDH HSPA5 UBC PABPC1 HSP90B1 TFPI2 POLR2A RPS27A EEF2 ASH1L OGA KDM3A AHNAK NPM1 PPFIA1 PTMA PHIP GFPT1 NUFIP2 SLC25A36 RTN4 ZFAND3 KMT2A ZNF638 EIF1
RAB1A GATAD2B KPNB1 SCD HSP90AB1 TRIO TXNRD1 ZBTB20 STK4 MAP4 CAPZA1 RPL37 ZFR TAOK1 YWHAE MARCHF6 EIF4A1 CCT4 WDR45B XPO1 RPS29 RPS15 PLCB4 NFE2L2 ZMYND8
TAF15 ARID2 SRP72 UBE2H RPL38 NAP1L1 NF1 MYL12A MNAT1 RSF1 RNF169 CDK12 NCAPD2 PGK1 STAT1 CAMTA1 SEC31A UBR4 TRPC4AP CANX FBXO11 EPN2 TAS2R14 CCND1 YWHAZ
ARFGEF2 CTNNA1 COPB2 TRPM7 AP2B1 ANXA2 SQSTM1 NABP1 KDM4B LMAN1 RBPJ ATXN2 WASF2 TLK1 GOLGA4 S100A10 HLA-E RPS13 PRKDC APP VIM SMURF2 SNRNP200 SMCHD1 CAVIN1

Gene list: Almonertinib (hydrochloride)_NCI-H23
Almonertinib (hydrochloride) perturbation in NCI-H23 cell line (Tahoe Therapeutics)
